Gene set: BRD-K09951645_dabrafenib_PC3_24_h_1.11_um
Species: Homo sapiens
Database: Harmonizome dataset LINCS L1000 CMAP Signatures of Differentially Expressed Genes for Small Molecules
Set type: small molecule perturbation
Association: gene-small molecule associations by differential expression of gene following small molecule perturbation
Measurement: gene expression by L1000 assay

Increased expression (42):
ANXA3, AREG, ASNS, CARS1, CCDC92, CHAC1, CXCL14, DLK1, EIF4EBP1, F2RL1, FCGBP, GARS1, GJA1, GPM6B, GRB10, IARS1, IFRD1, KLF5, KRT23, KRT6B, LCN2, LDLR, LMO4, MTHFD2, NQO1,
OXTR, P4HTM, PCK2, PHGDH, PSAT1, PTN, RGCC, RGS1, RPL37A, SGK1, SH3YL1, SIRT3, SLC7A11, SOX9, STC2, TPD52L1, YARS1

Decreased expression (35):
ADCY9, AMIGO2, CFB, CITED2, CMAHP, CPM, CTSC, DEGS1, EFEMP1, EGLN3, EIF5A, GPATCH8, GPRC5A, HLA-DQA1, HLA-DQB1, HOXC10, HOXC6, IL6, L1CAM, LEF1, NAT1, NR2F2, NREP, PLAC8, PLAT,
PLN, POLG2, PRF1, PSMB8, TGFBI, TGM2, TKTL1, TMEM176B, TNS1, TUBB2A
